Organism: Homo sapiens
Source: Harmonizome dataset NIBR DRUG-seq U2OS MoA Box Gene Expression Profiles
Set type: drug perturbation
Association: gene-drug perturbation associations by differential expression of gene following drug perturbation
Measurement: gene expression by RNA-seq

Increased expression (62):
- RPS16 (ribosomal protein S16)
- RPL37A (ribosomal protein L37a)
- CCT7 (chaperonin containing TCP1 subunit 7)
- FAU (FAU ubiquitin like and ribosomal protein S30 fusion)
- RPS15 (ribosomal protein S15)
- ATOX1 (antioxidant 1 copper chaperone)
- RPS14 (ribosomal protein S14)
- NDUFB10 (NADH:ubiquinone oxidoreductase subunit B10)
- ZNF90 (zinc finger protein 90)
- ROMO1 (reactive oxygen species modulator 1)
- BLVRB (biliverdin reductase B)
- RPS5 (ribosomal protein S5)
- PSMB3 (proteasome 20S subunit beta 3)
- RPL18 (ribosomal protein L18)
- TAGLN (transgelin)
- MYL2 (myosin light chain 2)
- UBC (ubiquitin C)
- RPS27 (ribosomal protein S27)
- NDUFA11 (NADH:ubiquinone oxidoreductase subunit A11)
- RUVBL2 (RuvB like AAA ATPase 2)
- RPL18A (ribosomal protein L18a)
- RPLP2 (ribosomal protein lateral stalk subunit P2)
- POLR2L (RNA polymerase II, I and III subunit L)
- LGALS1 (galectin 1)
- RPS3 (ribosomal protein S3)
- DDTL (D-dopachrome tautomerase like)
- TNNT1 (troponin T1, slow skeletal type)
- UQCR11 (ubiquinol-cytochrome c reductase, complex III subunit XI)
- HSP90AB1 (heat shock protein 90 alpha family class B member 1)
- SNRPD2 (small nuclear ribonucleoprotein D2 polypeptide)
- GSTP1 (glutathione S-transferase pi 1)
- MLF2 (myeloid leukemia factor 2)
- NME1 (NME/NM23 nucleoside diphosphate kinase 1)
- KRT18 (keratin 18)
- RPS29 (ribosomal protein S29)
- PSMB6 (proteasome 20S subunit beta 6)
- NDUFA13 (NADH:ubiquinone oxidoreductase subunit A13)
- C19orf33 (chromosome 19 open reading frame 33)
- TIMM17B (translocase of inner mitochondrial membrane 17B)
- ORMDL2 (ORMDL sphingolipid biosynthesis regulator 2)
- MRPL52 (mitochondrial ribosomal protein L52)
- RPL38 (ribosomal protein L38)
- S100A6 (S100 calcium binding protein A6)
- HDGF (heparin binding growth factor)
- PSMC5 (proteasome 26S subunit, ATPase 5)
- TIMP1 (TIMP metallopeptidase inhibitor 1)
- NR2F6 (nuclear receptor subfamily 2 group F member 6)
- RNF181 (ring finger protein 181)
- HSPA8 (heat shock protein family A (Hsp70) member 8)
- LAMTOR1 (late endosomal/lysosomal adaptor, MAPK and MTOR activator 1)
- TMEM9 (transmembrane protein 9)
- TMEM205 (transmembrane protein 205)
- PLPP2 (phospholipid phosphatase 2)
- NDUFA9 (NADH:ubiquinone oxidoreductase subunit A9)
- RPS7 (ribosomal protein S7)
- RPL15 (ribosomal protein L15)
- UQCC3 (ubiquinol-cytochrome c reductase complex assembly factor 3)
- COX5B (cytochrome c oxidase subunit 5B)
- KRT81 (keratin 81)
- CRYAB (crystallin alpha B)
- PTGES2 (prostaglandin E synthase 2)
- HMGA1 (high mobility group AT-hook 1)

Decreased expression (18):
- HNRNPAB (heterogeneous nuclear ribonucleoprotein A/B)
- ATN1 (atrophin 1)
- RRP12 (ribosomal RNA processing 12 homolog)
- ACTG1 (actin gamma 1)
- TMED9 (transmembrane p24 trafficking protein 9)
- MAGED1 (MAGE family member D1)
- PKM (pyruvate kinase M1/2)
- ZNF740 (zinc finger protein 740)
- MAPRE1 (microtubule associated protein RP/EB family member 1)
- HNRNPA2B1 (heterogeneous nuclear ribonucleoprotein A2/B1)
- DNMT1 (DNA methyltransferase 1)
- YBX1 (Y-box binding protein 1)
- PPP6R3 (protein phosphatase 6 regulatory subunit 3)
- PPM1G (protein phosphatase, Mg2+/Mn2+ dependent 1G)
- CTSB (cathepsin B)
- VPS72 (vacuolar protein sorting 72 homolog)
- ACTN1 (actinin alpha 1)
- EIF1 (eukaryotic translation initiation factor 1)

Gene set: BA-41-VY30_0.1uM
Dose=0.1uM, 2-methyl-5-HT targeting HTR1F (Novartis, 1574)
Link: https://pubchem.ncbi.nlm.nih.gov/compound/1574
